Organism: Homo sapiens
Source: Harmonizome dataset Tahoe Therapeutics Tahoe 100M Perturbation Atlas
Set type: drug perturbation
Association: gene-drug perturbation associations by differential expression of gene following drug perturbation
Measurement: gene expression by RNA-seq

Increased expression (100):
HMGA2 PLOD2 KCNMA1 INHBA CAMTA1 NAMPT EGFR ELL2 KTN1 GBE1 SOD2 USP34 PDE10A ALCAM HSP90AB1 WDFY3 ZFAND3 SREK1 RABGEF1 TRA2A PPFIA1 BASP1 ARL6IP1 GNPDA1 PDS5A
PPP6R3 NCOR1 TTLL10 TAS2R14 KDM3A NAP1L1 SPTBN1 ZNF654 NPEPPS KDM6A DSCAM PRRC2C ITFG1 RHEB NRIP1 ARID4B P4HA1 ERO1A VIM GOLGA4 SENP6 ROBO1 ASH1L AP3S1 ZMYM2
TBL1XR1 RICTOR LRRFIP1 KMT2E BRIP1 PKM ASPH MARK3 DHX36 EIF3E SMAD3 MED13 SETD5 TRPC4AP ZC3HAV1 HNRNPA2B1 PDE8A ZNF148 FTL USP53 GPC6 TTC3 DLG1 NFIA PTPRG
PDE4D HNRNPC TRIO PTPRJ ENO1 HELZ TPI1 ITGB1 DST MYH9 FNDC3B ZNF292 HNRNPU NUP58 ADAM9 RAD21 RPL37A HNRNPH1 ARIH1 TPT1 MYO9B SLC38A1 ARHGAP32 ANKRD17 MT2A

Decreased expression (100):
- GAPDH (glyceraldehyde-3-phosphate dehydrogenase)
- PTMA (prothymosin alpha)
- ZBTB20 (zinc finger and BTB domain containing 20)
- UBC (ubiquitin C)
- ROBO2 (roundabout guidance receptor 2)
- SNX9 (sorting nexin 9)
- MACF1 (microtubule actin crosslinking factor 1)
- ANXA2 (annexin A2)
- DCBLD2 (discoidin, CUB and LCCL domain containing 2)
- MAML2 (mastermind like transcriptional coactivator 2)
- HSP90AA1 (heat shock protein 90 alpha family class A member 1)
- RPLP1 (ribosomal protein lateral stalk subunit P1)
- LMO7 (LIM domain 7)
- RPL23 (ribosomal protein L23)
- ITGA6 (integrin subunit alpha 6)
- TMSB10 (thymosin beta 10)
- RPS16 (ribosomal protein S16)
- EEF2 (eukaryotic translation elongation factor 2)
- FTH1 (ferritin heavy chain 1)
- PGK1 (phosphoglycerate kinase 1)
- HSPH1 (heat shock protein family H (Hsp110) member 1)
- PABPC1 (poly(A) binding protein cytoplasmic 1)
- CEMIP (cell migration inducing hyaluronidase 1)
- GMDS (GDP-mannose 4,6-dehydratase)
- RPS3 (ribosomal protein S3)
- CDC42BPA (CDC42 binding protein kinase alpha)
- STAG2 (STAG2 cohesin complex component)
- SP100 (SP100 nuclear body protein)
- MAP4 (microtubule associated protein 4)
- LAMB3 (laminin subunit beta 3)
- ATRX (ATRX chromatin remodeler)
- RLF (RLF zinc finger)
- HNRNPK (heterogeneous nuclear ribonucleoprotein K)
- BIRC6 (baculoviral IAP repeat containing 6)
- RPLP2 (ribosomal protein lateral stalk subunit P2)
- AGAP1 (ArfGAP with GTPase domain, ankyrin repeat and PH domain 1)
- SEMA3A (semaphorin 3A)
- FLNB (filamin B)
- PPFIBP1 (PPFIB scaffold protein 1)
- POLR2A (RNA polymerase II subunit A)
- RPS8 (ribosomal protein S8)
- ARHGEF12 (Rho guanine nucleotide exchange factor 12)
- SRRM2 (serine/arginine repetitive matrix 2)
- TCF7L2 (transcription factor 7 like 2)
- TBC1D8 (TBC1 domain family member 8)
- IMMP2L (inner mitochondrial membrane peptidase subunit 2)
- RBM25 (RNA binding motif protein 25)
- SPATA13 (spermatogenesis associated 13)
- NAV2 (neuron navigator 2)
- HSP90B1 (heat shock protein 90 beta family member 1)
- JMJD1C (jumonji domain containing 1C)
- NPM1 (nucleophosmin 1)
- RTN4 (reticulon 4)
- ARFGEF2 (ARF guanine nucleotide exchange factor 2)
- CARD16 (caspase recruitment domain family member 16)
- ELOF1 (elongation factor 1)
- EGR1 (early growth response 1)
- HSPA5 (heat shock protein family A (Hsp70) member 5)
- SMG1 (SMG1 nonsense mediated mRNA decay associated PI3K related kinase)
- PTK2 (protein tyrosine kinase 2)
- TMTC2 (transmembrane O-mannosyltransferase targeting cadherins 2)
- CALM2 (calmodulin 2)
- RAB7A (RAB7A, member RAS oncogene family)
- RPS6 (ribosomal protein S6)
- WASF2 (WASP family member 2)
- NKD1 (NKD inhibitor of Wnt signaling pathway 1)
- SND1 (staphylococcal nuclease and tudor domain containing 1)
- GLS2 (glutaminase 2)
- RPL37 (ribosomal protein L37)
- PPP2R5C (protein phosphatase 2 regulatory subunit B'gamma)
- MYOF (myoferlin)
- ACTG1 (actin gamma 1)
- IGFBP3 (insulin like growth factor binding protein 3)
- PLCB1 (phospholipase C beta 1)
- GSK3B (glycogen synthase kinase 3 beta)
- FN1 (fibronectin 1)
- RPL31 (ribosomal protein L31)
- ACTN4 (actinin alpha 4)
- KMT2C (lysine methyltransferase 2C)
- SMURF1 (SMAD specific E3 ubiquitin protein ligase 1)
- CDK6 (cyclin dependent kinase 6)
- HUWE1 (HECT, UBA and WWE domain containing E3 ubiquitin protein ligase 1)
- MBNL1 (muscleblind like splicing regulator 1)
- LDHA (lactate dehydrogenase A)
- MCL1 (MCL1 apoptosis regulator, BCL2 family member)
- PARD3 (par-3 family cell polarity regulator)
- AFF4 (ALF transcription elongation factor 4)
- YWHAB (tyrosine 3-monooxygenase/tryptophan 5-monooxygenase activation protein beta)
- UBE2K (ubiquitin conjugating enzyme E2 K)
- RERE (arginine-glutamic acid dipeptide repeats)
- MXD1 (MAX dimerization protein 1)
- SRPK2 (SRSF protein kinase 2)
- ARID1B (AT-rich interaction domain 1B)
- NDRG1 (N-myc downstream regulated 1)
- RPL26 (ribosomal protein L26)
- NF1 (neurofibromin 1)
- RNASE1 (ribonuclease A family member 1, pancreatic)
- GPRC5A (G protein-coupled receptor class C group 5 member A)
- SLC2A3 (solute carrier family 2 member 3)
- COG5 (component of oligomeric golgi complex 5)

Gene list: Meloxicam_NCI-H596
Meloxicam perturbation in NCI-H596 cell line (Tahoe Therapeutics)
